# CC2D1A

Organism: Homo sapiens
Source: CM4AI KOLF21J CRISPRi Gene Perturbation Atlas, Harmonizome

Up-regulated genes (266):
ACKR1, ACSBG2, ACSM5, ADGRD1, ADGRE3, AKR1C2, ALCAM, ALDH3A1, ALDOB, ALPK3, AMDHD2, AMER2, ANKRD27, APOL1, ARHGAP44, ARID4B, ASAH2, ASB14, ASPA, ATP1A4, ATRAID, B4GALNT1, BCL2L2, BEST3, BRINP2,
BTK, C10orf105, C11orf42, C11orf97, C17orf78, C1QTNF9B, CAGE1, CAMLG, CAPN2, CASR, CATSPERT, CBLN3, CCDC166, CCN5, CCT5, CD226, CD300LF, CD68, CD86, CDC14B, CDC42EP2, CDHR1, CDHR5, CELA2A, CENPU,
CHRNA9, CHRND, CIB4, CIBAR2, CIDEA, CLIP4, CMPK2, CMTM5, COL26A1, COX8C, CPA6, CPB2, CPNE1, CPS1, CST1, CST4, CTXND1, CXADR, CXCL14, CXCR2, CXorf49C, DDX1, DHRS4L2, DMRTC1, DNPH1,
DRP2, DUSP26, EBI3, EIF4E1B, ENTHD1, EXTL3, FAM209A, FBLN1, FBP1, FCN3, FCRLB, FHL5, FLI1, FOXD1, GAL3ST1, GH1, GIPC3, GNLY, GOLGA8Q, GPR183, GPR26, GTF3C2, GUCY2F, GYS2, H1-6,
H3C13, HAPLN2, HBA1, HBA2, HJV, HLA-C, HPX, HS3ST6, HUS1B, ICAM4, IFNL4, IL19, IL40, IRX4, ITGAM, ITGB1BP2, ITPKA, JAK2, KCNA1, KCNA2, KCNJ10, KIF16B, KLK11, KRT24, KRT72,
KRT86, KRT9, LAMA2, LAMB4, LAT2, LGALS2, LIMCH1, LMOD2, LOC124909439, LRRC61, LRRN4CL, LRSAM1, LSP1, LURAP1L, MAB21L1, MAEL, MAPK8IP2, MEIS3, MGAT5B, MKRN3, MMP1, MOGAT3, MSMP, MTHFD1, MVP,
MYH6, MYLIP, NDP, NHLH1, NOTUM, NOX1, NPC1L1, NPIPA8, NR1I3, NUP85, NYAP2, OBI1, OPCML, OR2AT4, OR52N2, OSTM1, OTOF, OXCT1, PADI1, PCDH8, PCDHAC2, PCDHGA4, PF4V1, PGBDF, PHF21B,
PHOX2A, PIGS, PLAAT4, PM20D1, PMEPA1, PPP1R14C, PPP1R14D, PRDM11, PRDM6, PROSER1, PRSS51, PRSS55, PSMA8, PSME3, PTGER1, PTGS1, PTPN7, RAF1, RALGAPB, RASSF3, RAX, REEP1, REG1A, RHOJ, RIPPLY2,
RLN3, ROPN1B, SCGB3A1, SCN10A, SERPINB3, SHTN1, SIX3, SKOR2, SLC31A1, SLC39A12, SLC6A11, SLCO2B1, SNX29, SOHLH2, SPACDR, SPATA2L, SPDYC, SPHK1, SPINK13, SPINK14, SPMIP11, SPMIP8, SREK1IP1, SRRM1, ST7,
STAT4, STRADB, SV2C, TBC1D14, TBXT, TCAP, TEKT5, TEX12, TFF2, TIPE2, TLDC2, TMEM275, TNIK, TRIM29, TRIM67, TRPA1, TRPV3, TRPV5, TSGA13, TSLIG3C, TTC16, UBR1, UGT1A8, UGT2B17, UTS2R,
VCAN, VCX3B, WDR76, WNT7A, XCL1, ZFP28, ZFP57, ZKSCAN8, ZMYND10, ZMYND12, ZNF143, ZNF362, ZNF474, ZNF655, ZNF703, ZNF705D
